Robust Partitioning Microrna Downstream GSE140367 2
Homo sapiens, Enrichr library RNAseq Automatic GEO Signatures Human

Study: GSE140367
Set type: genes differentially expressed between conditions of a GEO RNA-seq study

Up-regulated or higher (250):
AAMP, ACOT7, ACP1, ADISSP, AGPAT2, AHSA1, AIMP2, AIP, ALDH1B1, AP1S2, ARHGAP22, ARL2, ASPNAT, ATP5F1D, ATP5MK, AURKAIP1, B3GAT3, BAG3, BANF1, BCAT2, BIRC5, BNIP3, BOP1, BUD23, C1orf122,
C1QBP, C8orf33, CA2, CCDC85B, CCT7, CDC26, CDC34, CGA, CHCHD10, CHCHD2, CITED1, CLNS1A, COA6, COL9A3, COPRS, COPS9, COTL1, COX5A, COXFA4, CUTC, CXXC5, DBI, DCTPP1, DPY30, DUSP5,
DVL1, EBP, EDF1, EEF1E1, ELP5, EMC8, EN2, EPAS1, EPCAM, ESRRA, EXOSC1, EXOSC5, FAAP20, FAM50A, FAU, FBXO32, FRAT2, FSCN1, FZD8, GADD45GIP1, GCDH, GCSHP5, GET4, GFPT1, GIPC1,
GLA, GLRX5, GNL3, GPN2, GPRC5C, GUK1, HBA1, HIGD2A, HSPE1, IER5, IMP4, IMPDH1, ITPA, ITPK1, JMJD6, KHK, KLF16, KRT18, KRT8, LAGE3, LDHB, LRRC47, LSM10, LSM7, MAF1,
MAP2K3, MCRIP1, MCRIP2, MED10, METTL21A, MICOS10, MICOS13, MID1IP1, MRM1, MRPL12, MRPL4, MRPL41, MRPL58, MRPS12, MRPS15, MRPS18B, MRPS23, MRPS28, MRPS34, MTFP1, NAA20, NACC1, NCS1, NDUFA1, NDUFAB1,
NDUFB7, NDUFB9, NEDD8, NFKBIB, NGDN, NHERF2, NHP2, NKX2-5, NME2, NOP16, NOP53, NR2F6, NRARP, NRBP1, NRXN2, NSUN5, NTHL1, NTMT1, NUFIP1, NUTF2, PAM16, PAX2, PCDH19, PDCD2L, PDCL3,
PDHB, PEBP1, PEMT, PES1, PFDN4, PFDN6, PGAM5, PGRMC1, PHB1, PHLDA2, PHLDA3, PINK1, PITX1, PKMYT1, PLD6, PLEKHB2, PLPP7, PMPCA, PNO1, POLR1C, POLR3K, PPIF, PRCC, PRDX4, PRMT1,
PRR13, PRR5, PSMA5, PSMD9, PTGES2, RAB5IF, RABAC1, RALY, RASL10A, RASL10B, RBM38, REXO4, RHBDD3, RHPN2, ROMO1, RP11-343C2.11, RPL18A, RPUSD1, RTKN, RTN4RL1, RTN4RL2, SDHAF1, SDR39U1, SELENOS, SEMA6B,
SLC25A26, SLC25A4, SLCO4A1, SLIRP, SNRNP25, SNRPB, SNRPD2, SNRPG, SSU72, ST3GAL4, STRAP, SULT2A1, SURF6, SYNGR2, TACO1, TATDN1, TCEAL8, THAP4, TIMM10, TIMM13, TIMM23, TIMM29, TIMM44, TMBIM1, TMED1,
TMEM250, TMEM70, TMUB1, TOMM5, TRIP13, TRMT61B, TXNDC17, UBE2D2, UBE2J2, UBE2S, UPP1, UQCC3, VASN, VDAC1, VPS51, VPS72, WDR74, YRDC, ZCCHC12, ZDHHC18, ZNF511, ZNF593, ZNF853, ZNG1A, ZNG1E

Down-regulated or lower (250):
AASS, AC023283.1, ACTA2, ADAM9, ADAMTS13, ADAMTS6, ADGRG6, AHI1, AKT3, ALOX12P2, ANGPT1, ANKRD52, APAF1, APH1B, APOLD1, APPBP2, ARHGAP18, ARHGEF40, ARL17A, ASXL3, ATP10D, ATP7A, ATP8A1, ATR, BACE2,
BCAS3, BICC1, BMAL2, BMS1P1, BNIP3L, BTN3A3, C14orf132, CAV1, CCDC14, CCDC15, CD109, CD47, CDH24, CDK19, CEMIP2, CENPF, CFAP43, CFAP70, CHD6, CICP14, CKMT1A, CMPK1, CMTM4, COL21A1, COL25A1,
COL4A3, COL4A4, COL4A5, COL4A6, CPED1, CPLANE1, CPS1, CPSF1P1, CR2, CUL7, CUL9, CYBB, CYP2J2, DCLK1, DENND11, DMXL1, DMXL2, DOCK1, DOCK3, DOCK8, DPP4, DPY19L2P2, DSC3, E2F7, EDA2R,
EGFR, EPB41L2, ERMAP, ERV3-1, FAS, FBN1, FCSK, FMNL3, FOXP2, FRAS1, FSTL1, GABPB2, GLI3, GPC6, GPM6A, GPRC5A, H3C14, H3C15, HGSNAT, HIVEP2, HOXA13, HP1BP3, HS2ST1, IGSF10, IL6ST,
IQGAP3, KATNAL2, KCNA3, KCNC1, KCND3, KIAA0408, KIF15, KLHL27, KNTC1, LAMA1, LAMA3, LAMA4, LGI2, LGR5, LHFPL4, LIN52, LMBRD2, LNPK, LOX, LPIN2, LRRC37A17P, LRRC49, LRRCC1, LTBP1, MAML3,
MAP3K6, MAPK4, MARF1, MAT2B, MATN2, MBNL3, MED23, MFSD6, MOSPD2, MOXD1, MR1, MTMR3, MTMR4, MTR, MYLK, MYO5C, NCAM1, NEMP2, NFAT5, NID2, NKAIN2, NRP1, OCRL, OSMR, P3H2,
PAM, PAPSS1, PAPSS2, PBLD, PCDHGA11, PCDHGC3, PDE10A, PIGV, PLA2G4A, PLCE1, PLEKHG1, PLEKHH2, PLOD2, POGLUT3, POLH, PPIP5K1, PPM1L, PRAF2, PROSER3, PSD3, PTPN13, PTPRB, RAB32, RECK, RFX3,
RIC1, RP1-152L7.5, RPGRIP1L, SDK1, SEMA3C, SEMA3E, SENP1, SESN3, SGMS2, SGSM2, SKAP2, SLAIN1, SLC1A1, SLC24A1, SLC25A24, SLC26A2, SLC41A2, SLC44A5, SLC4A4, SLFN11, SLIT2, SLX4IP, SMG1P4, SMIM14, SNRK,
SNX19, SPATA18, SPG11, SPOPL, SPTLC2, SRBD1, SRGAP3, STEAP2, STK4, SULF1, TASOR, TBCK, TEP1, TEX9, THBS3, THRB, THSD4, TM7SF2, TMEM260, TMOD2, TMTC2, TNFRSF19, TOP2A, TP53BP1, TPP1,
TRIM44, TRIM45, TRMT9B, TTN, TULP3, TXNDC16, UGGT2, VAMP3, VPS13C, VPS35L, VWDE, WDR11, WNT5A, XK, ZBED3, ZBED6, ZBTB38, ZEB1, ZFHX2, ZFP1, ZFP90, ZKSCAN1, ZNF260, ZNF41, ZSWIM5
